Gene list: AE-17-IZ62_10uM
Species: Homo sapiens
Database: Harmonizome dataset NIBR DRUG-seq U2OS MoA Box Gene Expression Profiles
Description: Dose=10uM, 5-(4-Meo-PH)-2H-pyrazole-3-carboxylic acid (3,4,5-tri-meo-benzylidene)-hydrazide (Novartis, 5726113)
Link: https://pubchem.ncbi.nlm.nih.gov/compound/5726113
Set type: drug perturbation
Association: gene-drug perturbation associations by differential expression of gene following drug perturbation
Measurement: gene expression by RNA-seq

Increased expression (78):
TGM2, CITED2, S100A2, ATP6V0B, SLC6A19, C11orf24, CCL26, ARF6, RRM2, BLVRB, SDF2L1, MYL12A, DMKN, PRPF19, ALPL, NNMT, PLAUR, EIF4EBP1, PPME1, ID3, HAPLN1, GDF15, MTHFD2, SNRPD3, RPL35,
SPHK1, NDUFA6, JTB, MFAP5, MRPL36, TMEM147, RPS12, DHRS2, PSMB3, IL11, STXBP6, TUBA1C, PRAME, SNU13, HSPA8, SLC25A21, CLDN1, RND3, BDKRB1, PPP3CA, MICA, PQBP1, FGF5, VIM, SLC25A19,
BATF, CCNE1, CDKN3, TXNL4A, NME1, MRPL58, CXXC1, PSMA7, PHF19, DYNLT1, TMEM205, TIMM10, CNPY2, DCBLD2, PTP4A2, SAV1, FBXO32, TUBA1B, SUB1, FBL, MRPS7, HINT1, PSMC5, TXN2, DNPEP,
CTSC, PRR20G, RNASE7

Decreased expression (138):
- S100A10 (S100 calcium binding protein A10)
- KRT17 (keratin 17)
- MFAP2 (microfibril associated protein 2)
- CCDC167 (coiled-coil domain containing 167)
- C19orf33 (chromosome 19 open reading frame 33)
- CRYAB (crystallin alpha B)
- TAGLN (transgelin)
- MT1E (metallothionein 1E)
- CALB2 (calbindin 2)
- HSPA1A (heat shock protein family A (Hsp70) member 1A)
- SYNPO (synaptopodin)
- KRT75 (keratin 75)
- GADD45B (growth arrest and DNA damage inducible beta)
- RPS29 (ribosomal protein S29)
- IFITM3 (interferon induced transmembrane protein 3)
- KRT8 (keratin 8)
- REXO2 (RNA exonuclease 2)
- LMNA (lamin A/C)
- FSCN1 (fascin actin-bundling protein 1)
- RBP1 (retinol binding protein 1)
- GAPDH (glyceraldehyde-3-phosphate dehydrogenase)
- SDC3 (syndecan 3)
- MXD3 (MAX dimerization protein 3)
- GLS2 (glutaminase 2)
- TNNI3 (troponin I3, cardiac type)
- EPHB2 (EPH receptor B2)
- PCLO (piccolo presynaptic cytomatrix protein)
- CAVIN1 (caveolae associated protein 1)
- TXNRD2 (thioredoxin reductase 2)
- CLIC1 (CLIC family member 1)
- IL32 (interleukin 32)
- ID1 (inhibitor of DNA binding 1)
- FADS2 (fatty acid desaturase 2)
- CRIP2 (cysteine rich protein 2)
- WNT6 (Wnt family member 6)
- ERGIC3 (ERGIC and golgi 3)
- PDLIM1 (PDZ and LIM domain 1)
- FBLIM1 (filamin binding LIM protein 1)
- CST3 (cystatin C)
- PDXK (pyridoxal kinase)
- KRT81 (keratin 81)
- METRN (meteorin, glial cell differentiation regulator)
- FLNC (filamin C)
- F2R (coagulation factor II thrombin receptor)
- POTEF (POTE ankyrin domain family member F)
- TRIM47 (tripartite motif containing 47)
- TMSB4X (thymosin beta 4 X-linked)
- HOXC11 (homeobox C11)
- ITGB5 (integrin subunit beta 5)
- IL18 (interleukin 18)
- RAB34 (RAB34, member RAS oncogene family)
- KIF20A (kinesin family member 20A)
- NFKBIA (NFKB inhibitor alpha)
- PDLIM7 (PDZ and LIM domain 7)
- LTBP3 (latent transforming growth factor beta binding protein 3)
- CLU (clusterin)
- ITGA3 (integrin subunit alpha 3)
- FOXS1 (forkhead box S1)
- LGALS1 (galectin 1)
- MGST3 (microsomal glutathione S-transferase 3)
- DNAJB2 (DnaJ heat shock protein family (Hsp40) member B2)
- PKM (pyruvate kinase M1/2)
- RANGAP1 (Ran GTPase activating protein 1)
- GAS6 (growth arrest specific 6)
- NDUFA9 (NADH:ubiquinone oxidoreductase subunit A9)
- C1QTNF2 (C1q and TNF related 2)
- BCAR1 (BCAR1 scaffold protein, Cas family member)
- THY1 (Thy-1 cell surface antigen)
- PHLDA3 (pleckstrin homology like domain family A member 3)
- GPC1 (glypican 1)
- CIB1 (calcium and integrin binding 1)
- TLR4 (toll like receptor 4)
- METRNL (meteorin like, glial cell differentiation regulator)
- KRT15 (keratin 15)
- CD70 (CD70 molecule)
- PMEPA1 (prostate transmembrane protein, androgen induced 1)
- LOC112694756 (uncharaterized LOC112694756)
- SFTPA2 (surfactant protein A2)
- TINAGL1 (tubulointerstitial nephritis antigen like 1)
- PDGFRB (platelet derived growth factor receptor beta)
- MYL9 (myosin light chain 9)
- PTPRA (protein tyrosine phosphatase receptor type A)
- MCRIP1 (MAPK regulated corepressor interacting protein 1)
- L1CAM (L1 cell adhesion molecule)
- DDAH2 (DDAH family member 2, ADMA-independent)
- TGFBI (transforming growth factor beta induced)
- LOXL1 (lysyl oxidase like 1)
- A1BG (alpha-1-B glycoprotein)
- FDXR (ferredoxin reductase)
- SMTN (smoothelin)
- AP2M1 (adaptor related protein complex 2 subunit mu 1)
- VPS28 (VPS28 subunit of ESCRT-I)
- LAMTOR4 (late endosomal/lysosomal adaptor, MAPK and MTOR activator 4)
- ACTR1A (actin related protein 1A)
- SCARA3 (scavenger receptor class A member 3)
- IGFBP6 (insulin like growth factor binding protein 6)
- TRIP10 (thyroid hormone receptor interactor 10)
- LRRC20 (leucine rich repeat containing 20)
- EDN2 (endothelin 2)
- BOK (BCL2 family apoptosis regulator BOK)
- NF2 (NF2, moesin-ezrin-radixin like (MERLIN) tumor suppressor)
- ARRB1 (arrestin beta 1)
- ZNF740 (zinc finger protein 740)
- PDLIM2 (PDZ and LIM domain 2)
- SEC14L2 (SEC14 like lipid binding 2)
- PHGDH (phosphoglycerate dehydrogenase)
- PHLDB1 (pleckstrin homology like domain family B member 1)
- RPUSD3 (RNA pseudouridine synthase D3)
- CPNE1 (copine 1)
- PPP2R1A (protein phosphatase 2 scaffold subunit Aalpha)
- PMM1 (phosphomannomutase 1)
- TAC4 (tachykinin precursor 4)
- PAFAH1B3 (platelet activating factor acetylhydrolase 1b catalytic subunit 3)
- TNNT2 (troponin T2, cardiac type)
- EFHD2 (EF-hand domain family member D2)
- NENF (neudesin neurotrophic factor)
- ZFP36L1 (ZFP36 like 1 zinc finger CCCH-type)
- RRAS (RAS related)
- TTYH3 (tweety family member 3)
- OAZ1 (ornithine decarboxylase antizyme 1)
- SPARC (secreted protein acidic and cysteine rich)
- HADHA (hydroxyacyl-CoA dehydrogenase trifunctional multienzyme complex subunit alpha)
- UBL4A (ubiquitin like 4A)
- PLCD3 (phospholipase C delta 3)
- EVL (Enah/Vasp-like)
- FAM89B (family with sequence similarity 89 member B)
- MYL2 (myosin light chain 2)
- MAP7D1 (MAP7 domain containing 1)
- S100A11 (S100 calcium binding protein A11)
- KIF3C (kinesin family member 3C)
- KIAA0930 (KIAA0930)
- KIF2C (kinesin family member 2C)
- PRDX1 (peroxiredoxin 1)
- PFN1 (profilin 1)
- PLEKHO1 (pleckstrin homology domain containing O1)
- HMOX2 (heme oxygenase 2)
- DOK7 (docking protein 7)
- STARD10 (StAR related lipid transfer domain containing 10)
